# Down-regulated Genes In HD Vs Control GSE79666

Organism: Mus musculus
Source: Enrichr library HDSigDB Mouse 2021
Set type: gene signatures collected for Huntington's disease research
Resource: https://www.hdinhd.org/

Genes (764):
Relb Tfdp1 Akr1d1 Trim15 Tmem252 Fdps Ivl Prps1l1 H2ac23 Prss48 Chrnb4 Cldn17 Olfml2b Prrg3 Apoa2 Ms4a3 Hes2 Cdhr4 Large1 Klf10 Lrtm2 Enthd1 Ecscr Nt5c1b Mos
Ifit1bl1 Sycp1 Tmbim4 Mfsd6 Tbata Lamc3 Nemp2 Gucy2f Optc Tmem200a Itgad P2ry4 Atl1 Serpinb12 Prss3l Slc1a6 Trim36 Cpn1 Nudt4 Kera Psap Ddn Glt6d1 Hsf2bp Epdr1
Mdfic2 Grifin Cdh16 Ptchd3 Xcl1 Mroh5 Ddx60 Edn2 Wsb2 Znrd2 Slc2a3 Syt4 Tmco2 Mrpl37 Tgm6 Nfe2l1 Ifnl2 Npy5r Fam149a Ms4a10 Pfn3 Mir1249 Dcdc2c Tbl1x Tpsg1
Ccna1 Rtp3 Cpne5 Gcg Catsper4 Slc7a13 Rgs13 Prrt2 Arl14epl Krt71 Myl10 Fgf23 Calr3 Plet1 Slc39a10 Acod1 Pld3 Mmp12 Zscan10 Ppp1r27 Trim31 Slc9c1 Foxi1 Serpinb13 Me3
Krt32 Krt79 Crybg2 Naca Tdrkh Cav3 Cpn2 Agbl4 Meox1 Tbx22 Rnf223 Pla2g2f Il36b Psen2 Dcaf12l2 Dhx58 Krt77 Cpa6 Fstl4 Doc2a Spocd1 Slc36a3 Fam50b Spaca3 Nell1
Smim11 Ms4a18 Tmem225 Rab36 Gdf2 Trim42 Ttll10 Glod5 Sez6 Creb3l1 Glce Atp6v0d2 Hmgcr Msgn1 Ifih1 Ms4a2 Krtap3-2 Ascl4 Krtap10-4 Ripply1 Dynap Mc3r Tmem38a Bhlhe23 Spata31f3
Ido2 Nrn1 Cdca5 Chat Ncr1 Dydc1 Calm3 Prodh2 Cdh24 Foxi2 Nlrp2 Rgs4 Abcb5 Ccr4 Ovch2 Il22 Apeh Ddost Ocm Adig Hipk4 Prune2 Serpinb7 H3c13 Lrrc8e
Casp14 Nps Stat1 Chrm1 Pdcd1 Ablim3 Tmprss4 Slamf1 Dok2 Adipoq H2bc1 Opn1mw Zan Dazl Ly6g6e Fcrl5 Zyg11a Fam25a Slc10a2 H2ac21 Trim60 Cxcl9 Ankmy2 Abcc12 Clstn1
Nxpe2 Lim2 Pacsin1 Hymai Adra1d Krtap9-21 Pnliprp1 Cib4 Gsta13 Scgb3a2 Rnase13 Aqp7 Syt8 Vstm2b Gpr87 Sry Krtap7-1 Smcp Septin11 Stx1a Prg3 Trim43c Sqle Ccn4 Krt28
Smarcal1 Camkk2 Cst6 Ooep Awat2 Krt13 Rassf6 Dgkz Mbd3l2 Ugt1a5 Krtap10-30 Slc7a4 Alpi Nebl Pip5kl1 Efcab9 Gstt4 Ccr3 Mia2 Slc2a7 Dhx37 Plut Prr9 Il20 Glyat
H2ap C8a Mmp13 Hr Mir670hg Obp2b Ccdc187 Trbv17 Dmrtc2 Brd2 Krt40 Il17f Actn2 Copg1 Enpp6 Cr1l Apoa5 Slc28a1 Tpd52 Mir181d Rxfp4 Morn3 Egr3 Syt5 Rnf212b
Myh2 Zp2 Acsm4 Ido1 Gucy1b2 Gja8 Ifna14 Calhm4 Mfsd6l Rgs21 Trav6-7-dv9 Galnt2 Slc30a3 Fam219a Tfrc Pla2g7 Rd3l Lpo Xdh Oas2 Fkbp6 Smim10l2a Il9 Oas3 Rp1
Acp2 Srms Serpina5 H2bw2 Fabp3 Tshb Fbxl2 Cd207 Bpifb1 Il2ra Ctsg Maged1 E2f1 Akr1b7 Cenpn Tatdn2 Lenep Vwa5b2 Ms4a4a Gcm2 Idi1-ps1 Spata32 Septin14 Ceacam20 Spem1
Slitrk1 Eqtn H3c15 Pcsk2 Spata16 Rap1gap Ceacam2 Adamts8 Cbx6 Sema5b Kcnj12 Pglyrp4 Guca2a Tent5d Mogat2 Nuggc Amhr2 Prr27 Topaz1 Des Tppp Gpx6 Adam11 P2rx3 Pappa
Mpped2 Mxra7 Lhx8 Cinp Pemt Dnmt3l Adgrg4 Serpina7 Spata3 Kir3dl1 Zpbp2 Kcnu1 Syp Tmem95 Clec1b Prss22 Tnni1 Hes3 Fgf6 Zfp64 Pax4 Pi4ka Cma1 Gm5414 Sult2a2
Ap2m1 Ptcra Calm2 Helt Ovol2 Prg2 Crisp4 Apoc4 Ush1g Spata21 Chgb Cd300ld4 Cacng3 Ldhc Akap4 App Tpte Il22ra1 Serpinb11 Boll Gsdma2 Siglecl2 Tmem269 Aoc1l1 Kif2b
Gripap1 Gprc6a Tspan2 Sdr42e1 Nlrp10 Xcr1 Saa4 Nkx2-4 Prkag1 Tyr Gpr174 Agxt Tmem97 Ipo11 Krt76 Krt2 Gmcl1 Rab44 Acp4 Anp32a Pdcl2 Dync1i1 Saxo1 Spic Rsad2
Slc17a4 Pou4f3 Slc27a4 Bpifb2 Cd5l Ccdc182 Cd300lf Spaca1 Tgm5 Itln1 Chmp3 Calca Tbc1d21 Stbd1 Ucma Krt74 Gnat2 Cpa3 Cer1 Clip3 Skor2 Fbxo47 Icos Ifng H2ac22
Arhgef2 Tmem82 Crisp1 Ubash3a Polr3c Slc13a2 Wdr86 Pitx3 Trat1 Nrsn2 Catsperd Pigr Sphkap Sh2d5 Zscan5b Neil3 Itfg1 Tex13b Phox2a Mastl Sack1h Gsc2 Apobec4 Crhr1 Dcaf11
Myf6 Vkorc1l1 Aadacl2 Cdh17 Prss54 Acaca Krt35 Klf14 Dntt Upf3b Tmem174 Gfi1b Aadac Atxn3 Gabrp Bfsp2 Gap43 Prss38 Tmem210 Zranb3 Pla2g12b Ccdc83 Epha1 Crygb Snora62
Stoml3 Gsc Coro2a Immt Lgals7 Crisp2 Efcab3 Tm4sf19 Sulf2 Csrp3 Cmpk2 Zpbp Gast Skap2 Apof Sc5d Ap2b1 Pet117 Vps41 Kcnk1 Krt16 Becn2 Epsti1 Prss33 Trim40
Spmip11 Unc93a Blk Izumo2 Ifnk Phf24 C9 Adgrb2 Nae1 Il36rn Syngr1 Vrtn Comp Gpr18 Spink1 Serpina11 Gtsf1l Pmch Asic5 Atp4b Gsg1l2 Cd3g Anxa2 Actbl2 Cd80
Ccdc63 Galntl6 Mir324 Dph2 Slc35g3 R3hdml Samd7 Ms4a15 Tbpl2 Apobec2 Slc17a3 Izumo1r Dctn1 Fgf3 Adam7 Usp5 H2ab2 Camk4 Poc1a Dppa2 Sh3bp5 Pcdh17 Tmigd1 Plac8 Nudt18
Crct1 Rbm20 Npvf Wfdc8 Myoc Ccdc27 Krt24 P2ry10 Eps8l3 Kpna7 Lrrc31 Terb1 Slc2a2 Prdm9 Gabrr3 Bloc1s5 Lingo1 Evi5l Apela Myom3 Slc17a7 Dusp2 Tm4sf5 Padi6 Camp
Gpr101 Igll1 Krtap5-5 Eldr Lrrc15 Kdm4d Nr5a2 Cimap1b Lipn Mx2 Slc18a3 Fmr1nb Hus1b Tyrp1 Krt75 Awat1 Tbx10 Defa31 Pla2g2d Ptp4a1 Arr3 Cplx4 Noto Parvb Ifit2
Stra8 Ankrd60 Gbx1 Krtap8-1 Il4 Mapk8ip3 Krt33a Ifit3 Lyzl1 Spmip9 Panx3 Mrc2 Dhdds Obp2a Nms Nln Fgf13 Kcna10 Gnat3 Crym Col23a1 Nanog Slc8a2 Pate4 Rfc3
Dpysl4 Cabp5 Mroh2b Iapp Flot2 Casr Lrrc3c Slc36a2 Mtch2 Crlf2 Krt14 Tgm4 Defb1 Ccl19 Fbxl16 Ctrb1 Ganab Slc38a7 Cage1 Cldn14 Slc6a14 Htr6 Sec61a2 Crocc2 Msto1
Btg4 Pf4 Cd6 Tmem179 Tnp2 Ifi44l Krt73 Try5 Cga Tmem63b Dcaf12l1 Prkag3 Tm4sf4 Pnliprp2 Nectin1 Il2 Ccl20 Duoxa2 Drc2 Lgsn Ucn3 Adh7 Klk1b3 Lep Tm6sf1
Ngef Pla2g2a Pwp1 Plk2 Npff Ifi44 Mrgprb3 Adam19 Rtp4 Klk13 Tln2 Mir199b Dennd10 Uts2 Clrn1 H2ac12 Esyt1 Ahsp Cxcr3 Guca2b Gip Klk15 Mageb4 Grm8 Lrrc18
Atp2c2 Marchf10 Herc6 Tmprss11a Il24 Serpina9 Mir205hg Cdh22 Tmem207 Olfm3 Col26a1 Pla2g4f Bpifb4 Lum Sprn Ano10 Mcoln1 Ensa Wnt3a Aadacl4fm1 Lynx1 Krtap1-4 Hdlbp Tnfsf11 B3galt2
Pak1 Sntn Otogl Rbm46 Tex36 Zbp1 Barhl1 Trbv3 Mir181c Cela2a H2ac4 Tac4 Plekhg6 Hephl1

Study: GSE79666
